Organism: Homo sapiens
Source: Harmonizome dataset LINCS L1000 CMAP CRISPR Knockout Consensus Signatures
Set type: gene perturbation
Association: gene-gene associations by differential expression of gene A following perturbation of gene B
Measurement: gene expression by L1000 assay

Increased expression (250):
SFRP1, PBX1, PCNA, CXCL14, ID1, CD320, GNAS, CDC42, PLBD1, TFF3, LRIG1, OLFM4, GINS1, KIF20A, PRDX2, RAD23B, PDIA3, POLE2, NPM3, HADHA, TMT1A, CDC20, TSPAN13, RNPS1, SLC25A13,
CST3, LAMP5, EFEMP1, IGFBP5, NTS, DNAJA3, C7, SLC25A15, TNC, NANOG, TAGLN, DPYD, FGFR3, ANP32A, MPZL2, SDC2, ZW10, GAS1, LMNB1, MANSC1, CPVL, ARID4A, CCNA2, DLGAP5, HMGB2,
MCM6, LYZ, CRIP2, CXCL9, DEK, ANP32E, TFF1, PRC1, ADH1B, MTHFD1, OIP5, SEPHS1, GYG1, GRIA2, PLN, TMEM158, CYP4F3, SKP2, ICMT, UNG, SERBP1, GSTA4, CD36, NUCKS1, MT1F,
SNRPB, IMPA2, KANK1, NFIB, TBX3, LTF, HNRNPD, CDCA4, COQ2, USP7, ENC1, RSBN1, PTTG1, CENPE, TRMT5, NELFCD, TYMS, CD302, NR2F1, TIA1, PSRC1, NPY1R, SORD, GSTM3, RFC3,
PRMT1, H1-10, ACTG2, LEF1, ERLIN2, DHFR, CRABP1, SLC16A1, SUB1, NETO2, NCAPD3, CSRP3, PDLIM3, STOM, CCNB2, H2AX, SIDT2, NR2F2, PARP1, ASPM, TYRP1, DEFA5, CDC7, PAFAH1B1, KIF15,
MCM2, MECOM, PCYOX1L, JADE1, TRPS1, PLS1, KDM1A, SLC5A6, RARRES1, CENPF, FBL, SRRM2, RANBP1, LMO3, PTGIS, CNN3, FABP7, RBM8A, HPRT1, SERPINF1, RPA3, PCLAF, MCUB, HMGB1, PRF1,
SRM, AGR2, PDZRN3, SLCO4A1, PPP1CB, SLC37A4, SDF4, PHACTR2, THYN1, MGP, PUS7, GINS2, SLC6A8, DET1, NELL2, CDS1, ISOC1, FASN, ASH2L, UBE2D3, MTARC1, MACROD1, DUT, GANAB, NRGN,
TRIB2, GCA, PPA2, GREB1, SYNE2, MEX3D, FANCI, MRPL20, ADARB1, SRSF7, SMCHD1, SETD6, MT1E, SYCP2, FABP1, DDHD2, RERE, LBR, ANOS1, CKAP4, TSEN2, LSM7, LMNB2, HMGN2, SERPINA1,
HSD17B6, TSPYL5, SLC27A2, OLFM1, FXYD3, FZD7, IDO1, GPM6B, SLC2A4RG, EZH2, ALPL, KLHL23, CA3, SNRPA, GNB1, BIRC5, NUDCD3, SEC23A, DHTKD1, LYVE1, DBF4, SCGB1D2, HOXA5, PAX6, DIO2,
HELLS, LY6E, CAPZB, SCGB2A2, THAP11, CTBP1, MMP9, LGR5, SPARCL1, EXOSC8, PPAT, EPCAM, ZNF573, MAN1C1, PSIP1, MKNK2, PKIA, KARS1, PLSCR3, RPA2, DMBT1, HOPX, GEMIN2, HNRNPA3, GZMK

Decreased expression (250):
CDKN1A ATF3 TFPI2 BIK CXCL8 GADD45A TRIB3 H2BC5 ASS1 PDZK1IP1 CCL20 DEFB1 H2AC6 SLC7A11 MGLL EGR1 HMOX1 KLF6 GPR137B IL1B CHAC1 DUSP5 TNFAIP3 LIF GLRX
TSC22D1 PMAIP1 SERPINB2 BTG1 LY96 HSPB8 CLDN10 ASNS MVP KLK10 LAMP3 CCN2 FOSB TIPARP NT5E PPP1R15A NDRG1 HSPA1A RHOF AHNAK2 ELF3 IER5 UCHL1 DKK1 DNAJB2
H1-2 TCTA RCBTB2 RAB9A MLLT11 H2BC12 SLC67A1 EMP1 SULT1C2 KRT14 NCOA3 CRYAB XIC TTC39A MYOF KLK11 HSPB1 TM4SF1 ECM1 SPATA20 PRUNE2 PLA1A LCN2 GPNMB MZB1
SLC25A46 DDIT3 CLIP2 AIM2 SPINK1 LAMB3 CTSL CEMIP FXYD2 PGGHG GDPD5 INHBA FOSL1 HBEGF ISG20 RRAGD GAB2 WIPI1 GCNT3 ARHGEF2 MYRF ZFP36 DUSP10 TMEM176B CSTB
PLAAT3 GOT1 INAVA TUBB2A CX3CR1 SST ALOX5AP MAFF PIEZO2 ELL2 LGALS4 CCDC6 ITM2C SLC18A1 LYPD1 ZMAT3 RALA CAPG CXCL2 NAV3 LGALS8 IGF2R PPP2R5E SAT1 NRIP3
TNFRSF10B PAEP UPP1 BAMBI GOLGB1 EDN1 PELO SQSTM1 ATP6V1C1 ALDH2 IER3 PHLDA1 GEM MED13 DUSP6 EIF6 P4HA2 IFT20 IGFBP6 BHLHE41 PSMF1 IL1A RBM47 EFNA1 ETFB
MEN1 TAC1 NPC1 FHL2 FYN ITGA3 ATOX1 PPFIBP2 MET COX6A1 PLAU GABARAPL1 CTSD FEM1C FOLR1 POLDIP2 RBM34 OSBPL9 WDR45 ZC3H15 ALDH3B1 CXCL3 CITED2 EPHA2 ABHD4
GSK3B TRIOBP RCAN1 RTCA HTATIP2 EGR2 DAB2 MMP1 GNG11 EBI3 KLK6 KYNU NEU1 CA12 KCNJ16 CHST11 PDP1 SOWAHC TICAM1 S100A11 VNN1 BECN1 UQCRH CALB1 TGFA
OXTR IFI27 JMJD6 BAG3 SEL1L3 GAL3ST1 PPP1R3C BMP2 AGT CDK7 NR4A2 PLAUR YWHAH JUNB SEMA3B RHOC BEX4 SYNE3 CYP24A1 JOSD1 MAP1A ZBED2 ABCG2 PLEKHB2 BPGM
SNAP25 AGPS ITPRID2 TUBA4A JAK1 TNFSF9 ETHE1 TMEM176A MID1IP1 DNAJC6 TP53I3 TNFRSF21 CYTH2 SERPINE1 AMOTL2 NRXN2 LHFPL2 ZYX PRKCA TIMP2 TAOK3 WNK1 SAMD9 OGDHL NUPR1

Gene list: ATP23
ATP23 metallopeptidase and ATP synthase assembly factor homolog (NCBI Entrez Gene Database, 91419)
Link: https://ncbi.nlm.nih.gov/gene/91419
